Medroxyprogesterone acetate_RPMI-7951
Homo sapiens, Harmonizome dataset Tahoe Therapeutics Tahoe 100M Perturbation Atlas

Medroxyprogesterone acetate perturbation in RPMI-7951 cell line (Tahoe Therapeutics)

Set type: drug perturbation
Association: gene-drug perturbation associations by differential expression of gene following drug perturbation
Measurement: gene expression by RNA-seq

Increased expression (100):
- FN1 (fibronectin 1)
- SERPINE1 (serpin family E member 1)
- STC1 (stanniocalcin 1)
- TGFBI (transforming growth factor beta induced)
- AKAP12 (A-kinase anchoring protein 12)
- NAV2 (neuron navigator 2)
- FTH1 (ferritin heavy chain 1)
- ANGPTL4 (angiopoietin like 4)
- LOXL2 (lysyl oxidase like 2)
- CEMIP (cell migration inducing hyaluronidase 1)
- MMP2 (matrix metallopeptidase 2)
- CD109 (CD109 molecule)
- TGM2 (transglutaminase 2)
- ABCA1 (ATP binding cassette subfamily A member 1)
- HMGA2 (high mobility group AT-hook 2)
- GAPDH (glyceraldehyde-3-phosphate dehydrogenase)
- CXCL8 (C-X-C motif chemokine ligand 8)
- ATP13A3 (ATPase 13A3)
- MMP12 (matrix metallopeptidase 12)
- NDRG1 (N-myc downstream regulated 1)
- FOSL1 (FOS like 1, AP-1 transcription factor subunit)
- SOD2 (superoxide dismutase 2)
- MMAB (metabolism of cobalamin associated B)
- ITGA5 (integrin subunit alpha 5)
- LDHA (lactate dehydrogenase A)
- PDIA3 (protein disulfide isomerase family A member 3)
- ESYT2 (extended synaptotagmin 2)
- FLNB (filamin B)
- MYO1B (myosin IB)
- ANXA2 (annexin A2)
- PGK1 (phosphoglycerate kinase 1)
- MTSS1 (MTSS I-BAR domain containing 1)
- PHC2 (polyhomeotic homolog 2)
- PLOD2 (procollagen-lysine,2-oxoglutarate 5-dioxygenase 2)
- ZMYND8 (zinc finger MYND-type containing 8)
- ADM (adrenomedullin)
- SLC6A6 (solute carrier family 6 member 6)
- HIPK2 (homeodomain interacting protein kinase 2)
- SFTPA2 (surfactant protein A2)
- FAT1 (FAT atypical cadherin 1)
- HIP1 (huntingtin interacting protein 1)
- NAMPT (nicotinamide phosphoribosyltransferase)
- ABLIM3 (actin binding LIM protein family member 3)
- ARRDC3 (arrestin domain containing 3)
- IRAK3 (interleukin 1 receptor associated kinase 3)
- EEF2 (eukaryotic translation elongation factor 2)
- SMAD3 (SMAD family member 3)
- BHLHE40 (basic helix-loop-helix family member e40)
- HIF1A (hypoxia inducible factor 1 subunit alpha)
- JARID2 (jumonji and AT-rich interaction domain containing 2)
- NRIP1 (nuclear receptor interacting protein 1)
- ERO1A (endoplasmic reticulum oxidoreductase 1 alpha)
- TENT5A (terminal nucleotidyltransferase 5A)
- AGPAT5 (1-acylglycerol-3-phosphate O-acyltransferase 5)
- RNASEH2A (ribonuclease H2 subunit A)
- FBXO32 (F-box protein 32)
- NT5E (5'-nucleotidase ecto)
- MYOF (myoferlin)
- BNIP3 (BCL2 interacting protein 3)
- DOCK5 (dedicator of cytokinesis 5)
- ECE1 (endothelin converting enzyme 1)
- IL1B (interleukin 1 beta)
- RAB7A (RAB7A, member RAS oncogene family)
- YEATS2 (YEATS domain containing 2)
- OPTN (optineurin)
- PTPN1 (protein tyrosine phosphatase non-receptor type 1)
- PHLDA1 (pleckstrin homology like domain family A member 1)
- BIRC3 (baculoviral IAP repeat containing 3)
- C1D (C1D nuclear receptor corepressor)
- HSP90AA1 (heat shock protein 90 alpha family class A member 1)
- COL4A2 (collagen type IV alpha 2 chain)
- LOX (lysyl oxidase)
- XPO1 (exportin 1)
- HIVEP2 (HIVEP zinc finger 2)
- ANXA5 (annexin A5)
- CCNL1 (cyclin L1)
- ZEB2 (zinc finger E-box binding homeobox 2)
- COL4A1 (collagen type IV alpha 1 chain)
- ICAM1 (intercellular adhesion molecule 1)
- FLNA (filamin A)
- TBC1D8 (TBC1 domain family member 8)
- PDE4D (phosphodiesterase 4D)
- HLA-A (major histocompatibility complex, class I, A)
- SLC25A37 (solute carrier family 25 member 37)
- PLEC (plectin)
- JUN (Jun proto-oncogene, AP-1 transcription factor subunit)
- EGR1 (early growth response 1)
- STK10 (serine/threonine kinase 10)
- PLOD1 (procollagen-lysine,2-oxoglutarate 5-dioxygenase 1)
- PKM (pyruvate kinase M1/2)
- NRP1 (neuropilin 1)
- EIF2AK2 (eukaryotic translation initiation factor 2 alpha kinase 2)
- FHIT (fragile histidine triad diadenosine triphosphatase)
- PAG1 (phosphoprotein membrane anchor with glycosphingolipid microdomains 1)
- IL6ST (interleukin 6 cytokine family signal transducer)
- WDFY1 (WD repeat and FYVE domain containing 1)
- KIAA1217 (KIAA1217)
- HLA-E (major histocompatibility complex, class I, E)
- OGT (O-linked N-acetylglucosamine (GlcNAc) transferase)
- SNAPC1 (small nuclear RNA activating complex polypeptide 1)

Decreased expression (100):
VIM, PSD3, TMSB10, TIMP3, COL1A2, COL1A1, CDH13, FRMD4A, HSPA5, ZEB1, ZBTB20, HSP90B1, EXT1, SLIT2, SP100, PTMA, IQCJ-SCHIP1, VCL, ASPH, KCNMA1, AGAP1, RRBP1, ZFAND3, NAV1, HDLBP,
HNRNPA2B1, TMEM178B, ATXN1, ITGB1, UBE2E2, MAP4, DST, TNS3, VCAN, AHNAK, SLC24A3, SPARC, LRRFIP2, ARF4, DIP2C, MBD5, PARP14, LMNA, GBE1, ZSWIM6, MKLN1, ARPC2, RBM39, CENPF, SCLT1,
ANKRD11, TPM4, COL5A3, CALR, IER3, NHS, PFKFB4, ITPR1, ITGA1, RPS6KC1, BRIP1, S100A9, RFX8, CALM2, PTK2, LGALS1, ARL6IP1, BICC1, GNB1, PEAK1, SETD5, P4HA2, S100A10, YWHAZ, BIRC6,
BICD1, RPS21, RPL31, TBL1XR1, XRN1, HPCAL1, TMEM158, COL5A1, CAP1, RPL28, CANX, TEAD1, ATG7, ADAMTS6, IFI44, VPS13B, BMPR2, KCNMB3, SIK3, RAPGEF6, SND1, RPS17, VMP1, MAML3, LINC02798
